# BB-45-NH69_10uM

Organism: Homo sapiens
Source: Harmonizome dataset NIBR DRUG-seq U2OS MoA Box Gene Expression Profiles
Set type: drug perturbation
Association: gene-drug perturbation associations by differential expression of gene following drug perturbation
Measurement: gene expression by RNA-seq

Dose=10uM, Mosapride, 5-HT4 Agonists targeting HTR4 (Novartis, 119584)

Increased expression (44):
TIMM8B, PCDH15, RPS3, C19orf33, RPL18A, RPS15, MYL2, COX6B1, TNNI3, SCAND1, COX8A, ZNHIT1, SSR4, SF3B5, RUVBL2, ZNF593, RPL34, LSM7, FES, RPL28, RPL37A, RPL18, ROMO1, PHPT1, VAPA,
UBA52, UBB, FAU, ATP6V0B, RABAC1, COX5B, GUK1, UPP1, NDUFB7, RPL36, POLR2L, RPL8, IFI27L2, MVP, RPS9, LGALS1, TMEM160, SELENOM, C12orf57

Decreased expression (5):
- ABL2 (ABL proto-oncogene 2, non-receptor tyrosine kinase)
- SF1 (splicing factor 1)
- CPLANE1 (ciliogenesis and planar polarity effector complex subunit 1)
- WDR45B (WD repeat domain 45B)
- MCUR1 (mitochondrial calcium uniporter regulator 1)

Link: https://pubchem.ncbi.nlm.nih.gov/compound/119584
